Gene list: MAP3K5 knockdown 96h HA1E
Species: Homo sapiens
Database: Enrichr library L1000 Kinase and GPCR Perturbations
Set type: genes differentially expressed after knockdown, knockout, mutation or overexpression of the named gene
Resource: https://clue.io/

Up-regulated or higher (300):
ULBP1, RPL17, PDE1C, MAPK8, RPL23AP7, TUBA3D, NTF3, KHNYN, BCL2, EBF2, RECQL5, NPR3, NCKAP1, TBX6, ENDOG, CDCA3, CACNA2D1, RSL24D1, GATD3, RHOH, RPS24, CADPS, LILRB3, VIPAS39, STK11,
KRI1, EXTL1, FKBP10, RGS12, ADAMTS7, SH2B1, PHLDB1, TPX2, MCFD2, SLC26A1, RPL38, CGREF1, TSKS, PLAT, EIF4A2, UBE2D3, ANPEP, GAS7, RPS3A, CIC, FUZ, SERPINB8, TMEM121, SIRT6, USP29,
LOC440792, ZFAND3, SMAD6, RNF17, PTTG3P, SMOX, SLC66A1, ZNF14, NCOA4, GIPR, SAR1B, NEUROD4, RUNX1, ATP5F1D, IFNA6, PRPF31, ENPP1, CNTRL, PRB1, CNOT4, DHX34, VWA7, CHAD, TRAK1, URB1,
DRICH1, TSSC4, PABPC4, GRIN2C, RFX2, ADAM10, MBNL3, RNPEPL1, COPS7A, ABITRAM, ITGB3, LPO, APOC3, ACTR5, PPP2R1A, LRP1, ACAD10, DESI1, VGLL4, OXT, TMEM165, COL4A3, SOX5, OR1G1, SPINT1,
MXD4, KLF17P1, QTGAL, PADI1, KRT35, RAB2A, ETF1, RPS2P45, ASIC4, GPT, ZNF614, TOMM20, ZFP64, MAP3K19, SPAG11A, BRCA1, ZCCHC4, RUNX2, TMEM160, NUCKS1, CDC7, FUT2, PMS2P3, AOC4P, RUVBL2,
SLC22A17, HCFC1, GPATCH4, RPS5, DRG2, SECISBP2, KHDC4, CDC25C, DLST, FNDC8, EDIL3, STXBP2, RGS7, FANCL, KSR1, RAB3GAP1, GSTCD, HIVEP3, CBX3, SLC12A3, SIRT3, CD5, OAS1, ZNF480, EDA2R,
NFIC, CFAP46, ZNF592, ZNF428, ZNF324B, PCOLCE2, HRH2, BZW2, NOL10, AMHR2, GOLGA5, HAS2, COQ3, CFAP74, DLX6, LILRA2, ING4, NUP43, CXCR3, AKAP4, BLM, ZFHX2, NUP88, GNG12, LYRM1,
RIMS2, PRMT2IP, IFNA14, LPL, GNL3LP1, AGGF1, CGGBP1, TSPY1, KLF12, ZNF529, ENTREP2, RALBP1, INSIG1, FARP2, KLHL18, EFNA5, GTPBP3, ERN2, OLIG2, LOC80054, QTMAN, CAV3, PIK3C3, POTEKP, NXT1,
HNF1A, RARB, MPC1, H2BC3, FGF20, HOXA1, HGC6.3, FAM215A, H2AC4, SP140, DLGAP4, MCL1, RPGRIP1, ODAD2, PYY2, VRK3, TEX13B, ZNF835, CEND1, CYP2C9, KRTAP1-1, CDC14B, ANKRD26, PRR34, HPSE2,
ELL2, STAT5A, KIF25, IFNA21, CUL4B, ADGRE1, EPN1, PEF1, TTLL5, DUX4L8, CHRNE, CST2, OR1F1, CHRNB2, EYA3, PDE11A, RBM17, MED7, GART, PRSS23, HIF1AN, CNR1, SUGP1, POM121L2, PNPLA2,
NFKBIB, CEP152, TUBA3C, HMGB1, VPS13A, AP2S1, SLC39A9, LOC100294145, SUMO4, SLC39A1, PECR, KIF4A, DSTNP2, ANKRD27, ARB2A, CLCN2, PRDM16, BZW1, DUS2, BHLHE40, PCDHA3, ZIM2, KRT19P2, REPS1, INSL3,
MRM1, H2AP, NR4A1, SMR3A, ELF2, LZTS1, SLC27A2, APOL2, MYBPC3, FGF22, PSG9, PEG3, SSX3, HAPLN1, NAV3, MDFIC, SYNJ2, FEM1B, MATR3, CLCN1, NPHS1, KLHL35, PLCB2, PGLYRP4, EIF3E

Down-regulated or lower (300):
EPB41L4A BTAF1 ZDHHC17 FASLG MS4A4A AMIGO2 POU6F1 RPS6 B9D1 PPIB SCIN ZBP1 CHRNA4 HTR1D TAF2 PDC CLSTN3 EVPL TYW2 LTN1 GAD2 CTNS SKP2 POSTN SUPT7L
ASPA INSL6 IL3 MFAP5 H1-1 CAMSAP1 CLCN4 SPEN IDH3B CALY DRD3 DKK2 ASCL2 TYMS NOX5 SIRT4 INSRR H2AC6 TMC7 AZGP1P1 PGD R3HDM1 N4BP2L2-IT2 PBOV1 DLG4
C13ORF41 PSORS1C1 CACNG1 PMS2P4 POLR3F LCAT SMIM7 IRF4 BTC JAK3 PARD6B GCM1 CASKIN2 DCAKD MTMR7 ADGRV1 GADD45A KCNH6 CRYBA1 CNTNAP3B ADRA1D HCRTR1 OSBPL2 YARS2 H3C7
TECTA ZNRD2 TSR1 SCNN1D HINFP POU1F1 CFAP68 HR44 PIN1P1 GNGT1 NDUFAF7 JCHAIN E2F5 VWA8 GABRR1 SPAG7 CD96 RNF123 SLC25A42 THNSL2 FAM131A MED21 HLA-DRB4 RAD51C LOC100128640
KIF24 ZNF471 WSCD2 WDR59 KLHL4 NAT2 MLNR PAPOLB BMP8B SMG7-AS1 OR2F2 LGI2 CEMIP2 PAFAH1B2 FGF3 BCL7A APOBEC3C TES COQ7 ELOA2 HMGA1 KDM4C HGD OMP CHUK
PLAA SSRP1 ZBTB6 POU3F1 DPF2 DOK2 ELOVL2 PYGM NPHP1 LRCH3 KRT23 LYN RS1 MISP BTN2A2 ERC1 FBXL8 MYCT1 CEP70 KRTAP9-9 RAX PTPN1 CLDN14 CYFIP2 SDC1
RXFP3 DZIP3 RECK PYGO1 ATXN3L RAP1GAP LPCAT4 CRTAM RFPL2 IGLV6-57 TIGD6 VENTXP1 INVS PODXL2 GLE1 GUCA1A CHRNA3 CNGB1 KCNB2 VAC14 THRA MBP CYP2B6 PPP1R3A GSC2
GLA BMP15 DLL3 PLA2G2F DHFR THTPA TNIP3 ASMT ARL15 LOC100131298 PKD2L2 CHCHD3 MYO5A SMIM14 OR7E87P JPH3 UBXN1 CMA1 LRTM1 IPO8 HMGXB3 RNF2 KIF13A SOX14 CASP5
FRMD4B RFPL1 SURF2 RORB AKIRIN2-AS1 TP53BP1 AKAP5 KRTAP1-3 PDXK LOC100130354 LGALS13 TTC12 ELOVL1 PIK3C2G RBMY2FP SSR1 FN3K EFCAB6 COQ8B PACC1 MGC13053 NPY2R GYS2 IFNA8 ZNF609
ADAM18 MDC1 TRPC6 TPI1 KCNH1 POU4F3 QPCTL GRIN2D ABCF2 PPP2R5B GPATCH1 WNT1 MT1X ZNF407 MRPL28 BAIAP2L2 TTC33 SAGE1 ZNF492 FOXD3 TANC2 TIMM50 FCGR1A ZNF75D DSCR4
IL2 EDA CD163 ZNF3 ITGA8 GAMT MTOR LOC1720 TOM1L1 ELK4 TRIM62 TRBV10-2 ZNF41 PRPS1L1 HLA-E GTF2A2 SIRT2 SRP14 UNC93A CRY2 LAX1 CLDN17 FILIP1L ANAPC5 TUBGCP4
SLC4A10 KCNV1 PHLDA2 AKTIP IGHV5-78 SARS2 DNAJC6 PDE4C IGFALS CCSER2 MUSK IQSEC1 CACNG2 NRF1 CHRNB3 F10 OR2B6 CEP55 TCF3 TAF9B AP4M1 TIMELESS SLC9A2 UGT2B4 BBIP1
